Set: ARHGDIA
Organism: Homo sapiens
Source: Harmonizome dataset LINCS L1000 CMAP CRISPR Knockout Consensus Signatures
Set type: gene perturbation
Association: gene-gene associations by differential expression of gene A following perturbation of gene B
Measurement: gene expression by L1000 assay
Rho GDP dissociation inhibitor (GDI) alpha. This gene encodes a protein that plays a key role in the regulation of signaling through Rho GTPases. The encoded protein inhibits the disassociation of Rho family members from GDP (guanine diphosphate), thereby maintaining these factors in an inactive state. Activity of this protein is important in a variety of cellular processes, and expression of this gene may be altered in tumors. Mutations in this gene have been found in individuals with nephrotic syndrome, type 8. Alternate splicing results in multiple transcript variants. [provided by RefSeq, Jul 2014] (NCBI Entrez Gene Database, 396)
Link: https://ncbi.nlm.nih.gov/gene/396

Increased expression (250):
FABP4, KRT5, ADIRF, HERPUD1, ADO, BMP4, DNAJA3, TM4SF1, ALCAM, SOX9, AQP1, SERPINB5, ID1, NTRK2, DKK1, KRT17, JCHAIN, CEACAM6, KRT15, IFI27, S100A2, GABRP, CXCL14, LY75, CHN1,
CD40, ARNT2, PKP1, FXYD3, CSTA, CXADR, ELF5, NFATC3, HS2ST1, GJA1, PRPS2, SFRP1, DPYSL3, AQP3, TACSTD2, ACTA2, PLAU, EGR2, GPX2, KCNN4, LMO2, CPA3, KRT6B, TFPI, HOPX,
ADH1B, PRSS3, TPD52, IRF6, FABP5, SIK1, SGCE, TSPAN8, DAXX, MAF, PAPSS1, GREM1, GRB7, SNAI2, PRKD3, TRIM29, ZNF395, CPE, SLC5A6, CEACAM5, MSMO1, THBD, ALDH5A1, CBR4, MARCKS,
NFIB, FGFR3, CNN3, SERPINE2, HEY1, FGFR2, SPINK1, CCL21, FSCN1, COL14A1, CD36, IFI44, SPARC, MAP7, CCNA2, FABP1, CSRP2, IFIH1, CLU, H2BC5, CXCL13, HMGCS2, SLC39A14, ACSL5, ASF1A,
S100A7, HSPA4, NDNF, ATP10D, MS4A1, JAG1, LUM, MICAL2, KRT81, RSAD2, CSRP3, AKR1C3, TBX3, LAMP3, FERMT1, IFI44L, PCSK6, EFEMP1, HSD17B2, LRIF1, IL1R1, PPL, NAB1, GGH, PPP3CA,
ZNF185, SGK1, ADARB1, TSPAN13, PTK2, APLP2, FRZB, RPA3, MSH2, BTG3, TMEM106B, SLC30A1, CRYBG1, EPB41L4B, CASP7, KRT6A, GUCY1A1, ANOS1, RGS13, SLC26A3, CTSC, PDIA3, SLC16A1, C1orf115, CXCR4,
LHFPL6, BAZ1A, MALL, SPIB, GEM, SKAP2, BCL10, RAB21, SORD, MYBL1, DDX60, HCCS, PROM1, CEP170, NXT2, IKBKE, DUSP5, PSCA, VCL, CD59, IFIT3, RAPGEF5, HMGCS1, ANXA1, FSTL1,
C1S, LIMS1, CCNG2, DSG3, NRBF2, TSC22D1, HHEX, MAGEA3, DSC2, EMCN, GPM6B, GPRC5A, ACKR1, COL10A1, CLEC3B, S100P, VEGFD, HSPH1, UXT, CREB3L2, PGRMC2, CXCR5, UBR7, SLC20A1, LANCL1,
SYT1, DNASE1L3, TP63, TMSB15A, TRIM14, SEL1L, CLIC2, TSPAN7, MYH11, ALB, RPN2, C3, PDE4B, HCRT, TOB1, CHIC2, PTGS2, KLF5, ACP5, ADRA2A, SERTAD2, TCIM, IFIT1, NR2F1, OLFM4,
AMIGO2, TIMP3, TRAPPC2, IFNGR1, GSTA1, PDE2A, PTGER4, GLUD2, PID1, RFC5, DSP, RAB29, FOXF2, CCL19, SLCO4A1, FN1, FKBP4, PDGFRA, DAB2, CD52, HEPH, MXRA7, PPIP5K2, LCP1, ODC1

Decreased expression (250):
HSPB1, CA12, FIS1, SPRED2, UCP2, EMX2, CNPY3, ESR1, PRUNE2, TIMM22, TRIP6, LCN2, ASS1, SHTN1, TPM4, BEX1, CTSZ, CD14, FBN2, EEF1A2, ZIC1, BCHE, ALOX5AP, ATP5F1D, PTP4A3,
GRB14, PGGHG, FLOT1, IFITM2, SELENOW, ASRGL1, ACADVL, CLEC11A, CYBA, SIGIRR, THBS4, MPPED2, KCNN2, ARID1A, ENO2, CBS, ZNF580, MLXIP, CD9, NINJ1, LST1, CX3CR1, VSIG4, LSR, TLN1,
MGLL, MAP2K2, AK1, IFITM3, TTC39A, TFF1, BNC2, CAND2, ATP1A2, PRKACA, RPRD2, LTBP2, TLK2, PFKM, MAPT, DDX11, HIP1, S100A11, PPP1R1A, SNHG14, PLAAT3, TNNT1, ERBB3, TLE5, MSRB1,
COL9A2, FCER1G, JUND, PCSK1, TBC1D16, BIN1, PINLYP, SALL1, POLR2L, MS4A6A, NCOA3, PRKD1, ARPP19, WFDC2, MSRB2, RPS4Y1, ZNF91, PITPNC1, NECTIN2, TIMP4, KIF1A, PKN1, CYBB, DMPK, ATP5MC2,
NCOR2, ELOVL2, PDZK1, ZNF423, AGAP1, MBOAT7, SF3A2, SERPINB8, CD163, ACSL1, ATP1B2, TRIM28, PLP1, TLE2, CUX1, ANKRD11, GNA14, CAPNS1, WASHC4, DENND2B, HIGD2A, S100A12, PXDN, NLGN1, CDC34,
ST3GAL6, YBX3, MICAL1, SPP1, LCP2, SCG5, POLR2I, AURKB, TLR4, VWA1, CITED1, GABBR1, HOXB6, KDELR1, MTA1, HSPB8, EPN2, FPR1, PTK2B, MAST4, HLX, OPHN1, EMP3, MINK1, LILRA2,
GFRA1, GAB2, DAPK1, RCBTB2, EPHX1, NPTX2, PRL, BCL2, GRINA, SCN3A, FCN1, FADS1, MYG1, MYL6B, SLC67A1, PECR, MLPH, ARMCX1, SLC4A2, HOXC10, RXRA, BTBD2, IPO13, NR1H2, BAX,
MYBPC2, DDR2, CHAC1, LIN7A, TCEAL2, RETREG1, PYCR1, ADCY1, ZSCAN18, CLIP3, LGALS8, GPER1, LDOC1, F12, GPX3, FLRT3, MID1IP1, DMXL2, MBL2, LYN, NSA2, INPPL1, RNH1, S100A4, MEG3,
RAB3B, WT1, NRIP3, ECHDC2, NREP, USP3, MEN1, INSR, GPR183, PLBD1, CAPG, DOK5, RAG1, SPAG7, NOTCH3, P2RX4, KCND3, PHOX2A, IGSF1, HSPB6, ME1, WDR6, PPDPF, ABCC10, NUCB1,
POLR2E, CD4, SNRNP70, CIT, ITGB2, ATN1, GREB1, CDH2, NAPA, HPN, METRN, PKM, IFNAR1, C3AR1, ZMAT3, PEG3, LHPP, CRY1, ARHGDIA, AKAP8, CRYAB, NDUFA3, LTA4H, AP1S2, SCAMP4
